# Silvestrol KOPT-K1 25nM GSE56887

Organism: Homo sapiens
Source: Enrichr library RNA-Seq Disease Gene and Drug Signatures from GEO
Set type: genes differentially expressed between conditions of a GEO RNA-seq study
Resource: http://www.ncbi.nlm.nih.gov/geo/

Up-regulated or higher (497):
ADNP, ADNP2, AEBP1, AHCTF1, AHDC1, AIF1, AKAP17A, ALAS1, AMBRA1, AMMECR1L, ANKHD1, ANKRD17, ARF6, ARGLU1, ARHGAP11A, ARHGAP11B, ARHGAP25, ARHGEF3, ARID1A, ARID4B, ARL4C, ASF1A, ATAD3B, ATF4, ATP5MC2,
ATP5MC3, ATP5PF, ATXN7L3B, B2M, B3GNT2, BAG5, BAZ1B, BCL11B, BCOR, BIRC2, BRD1, BRD2, BTF3, BTG1, C19orf48P, C1QBP, C6orf47, CBLL1, CBX4, CCNT1, CD1B, CD1E, CD99, CDC7, CDCA2,
CDCA7L, CDK12, CDK13, CDKN2AIP, CDV3, CEBPG, CEP250, CEP95, CFAP20, CFTR, CGGBP1, CHAF1A, CHAF1B, CHAMP1, CHD1, CHD2, CHMP4B, CHST10, CHST2, CIRBP, CMTR2, CNBP, COX4I1, COX6B1, COX7A2,
COX7B, CRKL, CSNK1D, CSRNP2, CSTF1, CTCF, CTR9, DAXX, DCAF1, DDX55, DGCR8, DHFR, DNAJA1, DTL, DTX1, DUT, DYNLL2, DYRK1A, E2F2, EED, EIF2S2, EIF3J, EIF4A2, EIF4B, EIF5B,
ELF1, EP300, EPC1, ERP29, ESD, ETS1, EXO1, FAM53B, FARSB, FBXL3, FBXO41, FEN1, FIP1L1, FKBP4, FOXJ2, FTH1, FUS, GAB2, GAR1, GATA3, GCC1, GDI2, GGNBP2, GIMAP1, GIMAP2,
GIMAP4, GIMAP5, GIMAP6, GIMAP7, GINS2, GLUL, GMNN, GNL3, GOLPH3, GPANK1, GPAT4, GPATCH4, GPBP1, GPBP1L1, HAPSTR1, HAUS3, HAUS6, HCFC1, HDGF, HEXIM1, HNRNPA1, HNRNPA2B1, HNRNPA3, HNRNPC, HNRNPD,
HNRNPDL, HNRNPF, HNRNPM, HNRNPR, HNRNPU, HSPA4, HSPA8, HSPD1, HSPE1, HSPH1, IER5, IKZF1, ILRUN, IP6K1, IP6K2, IRF1, IRF2BP1, IRF2BP2, IRX3, ITPRIPL1, IWS1, JADE2, JRK, JUNB, KANSL1,
KAT14, KAT6A, KHDC4, KLF10, KLF6, KPNB1, LAX1, LDHB, LDLRAD4, LEF1, LIMD1, LINC02693, LMO2, LRRC75A, LUC7L, LUC7L2, LUZP1, LZTS1, MAFK, MAZ, MCM5, MCM6, MED13, MEPCE, METTL13,
METTL14, MID1IP1, MIDN, MIF, MIS12, MORC2, MRFAP1, MRFAP1L1, MSH6, MSL2, MT-ATP6, MT-ATP8, MT-CO1, MT-CO3, MT-CYB, MT-ND1, MT-ND2, MT-ND3, MT-ND4, MT-ND4L, MT-ND6, MTATP6P1, MTMR4, MTNAP1, MTND2P28,
MTRNR2L12, MTRNR2L6, MTRNR2L8, MYC, NAA15, NAA50, NACA, NAP1L1, NASP, NCK1, NCOA4, NCOA5, NEU3, NFE2L1, NFE2L2, NME2, NOP53, NOP56, NOP58, NPIPB5, NPM1, NRROS, NSD3, NUCLEOLIN, NUP50,
NUP62, OGA, ORC1, OSBPL11, PABPC1, PAFAH1B1, PALM2AKAP2, PATZ1, PCF11, PELO, PEX2, PHF14, PHF23, PHF3, PHRF1, PIK3R1, PIK3R3, PMS2CL, POGZ, POLR1D, POLR2A, POU3F2, PPIG, PPM1B, PPM1D,
PPP1CC, PPP1R10, PPP1R15B, PPP2CA, PPP2R2A, PPP4R3A, PPRC1, PRDM4, PRDX1, PRKRIP1, PRMT2IP, PSME1, PSME3, PTEN, PTGER4, PTGES3, PTMA, PUM3, PUS1, QTRT2, R3HCC1L, RAI1, RAN, RBBP6, RBM3,
REPIN1, REPS1, RESF1, RFWD3, RGPD1, RGPD2, RGPD3, RHOH, RIPK1, RNF10, RNF111, RNF168, RNF4, RNF6, RP11-231C14, RP11-777B9, RPA2, RPL11, RPL13A, RPL14, RPL17, RPL18A, RPL21, RPL22, RPL23,
RPL23AP42, RPL24, RPL26, RPL28, RPL30, RPL36A, RPL37A, RPL38, RPL39, RPL41, RPL5, RPL7, RPL7A, RPL9, RPLP1, RPLP2, RPP14, RPS10, RPS13, RPS14, RPS15A, RPS17, RPS18, RPS2, RPS20,
RPS21, RPS23, RPS24, RPS25, RPS26, RPS27A, RPS3, RPS3A, RPS4X, RPS6, RRS1, RSRC2, RTL10, RTL6, RUNX1, RUNX3, SAFB, SAP18, SART3, SCAF4, SCAF8, SET, SETDB1, SH3TC1, SHISA2,
SIN3A, SLA, SLBP, SLC25A6, SLC30A1, SLFN5, SMAD4, SMARCD2, SMCR8, SMN2, SNRPD3, SNRPF, SNX5, SOCS4, SOX4, SP1, SP3, SPECC1L, SRCAP, SRPK2, SRSF5, SSB, SSBP1, SSBP3, ST3GAL1,
STARD7, STIL, STK17A, STK17B, STRAP, SUPT5H, TAB2, TAF10, TAF15, TAF1D, TAF7, TANK, TASOR, TCEAL8, TCHP, TEX19, TGS1, THEMIS, TLK2, TMA7, TMSB10, TMSB4X, TOE1, TONSL, TP53RK,
TPT1, TRIB2, TRIM11, TRIM13, TRIM24, TRIM26, TRIM27, TRIM56, TRIM65, TSC22D1, TTI1, TWNK, UBAP1, UGP2, UNG, UPF2, UQCRB, UQCRH, USP1, USP36, USPL1, UTP3, VANGL1, WAC, WAPL,
WDCP, WDR33, WTAP, XPO1, YBX1, YEATS2, YME1L1, YTHDF2, YTHDF3, ZBTB24, ZBTB35, ZDHHC5, ZFY, ZIK1, ZKSCAN1, ZKSCAN5, ZMYM5, ZNF107, ZNF134, ZNF142, ZNF146, ZNF184, ZNF200, ZNF202, ZNF217,
ZNF22, ZNF24, ZNF260, ZNF263, ZNF3, ZNF316, ZNF317, ZNF322, ZNF394, ZNF480, ZNF496, ZNF550, ZNF574, ZNF639, ZNF687, ZNF711, ZNF740, ZNF746, ZNF800, ZSCAN25, ZSCAN29, ZZZ3

Down-regulated or lower (495):
RASAL3, SEL1L, STAT5B, EVL, NCAPD2, CLTC, PFN1, PRRC2A, FAU, MATR3, EGR1, ESPL1, PIM1, MACF1, EPHB6, RPN1, ADA, KMT2C, ADAR, YWHAQ, PRPF8, ALYREF, KIF11, LRRC37A4P, CCND3,
RBMS1, HMGN2, KIF23, MGAT4A, DDX39A, SLC7A5, TBC1D10C, LAT, CORO1A, RPTOR, HIF1AN, SPEN, KMT2D, BAZ2A, UBB, ANKRD11, SMPD4, PTBP1, CENPF, RPS28P7, GNAI2, ASH1L, USP22, DAZAP2, CARMIL2,
RPN2, SRSF6, CDK1, CSDE1, SBF1, KIF21B, TPM4, AMD1, LENG8, SEC61A1, LRP8, MYH9, EIF4EBP2, AKT2, SMC2, PRDX3, GANAB, STT3B, TACC3, SLA2, OSBPL8, OGT, RPL32, TMPO, CDCA5,
SEC31B, GNG2, RCC2, HLA-E, TOP2A, PSD4, SREK1, NUDT4, SASH3, INCENP, FMNL1, CDC20, HMGA1, IL2RG, PTPN11, SRSF1, GRB2, CALM2, H3-3B, ACLY, ILF3, P4HB, PTPRC, MKI67, RPS16,
SRP72, NCAPG2, NSD2, RPSA, HLA-C, TFRC, KMT2A, SYPL1, ACTR3, G3BP1, UBE2S, DDX3Y, NUSAP1, MARCKSL1, TFEC, DUSP2, MPRIP, RAB11FIP1, MAD2L1, HNRNPA0, FLNA, LBR, UBA1, HLA-B, FUBP1,
ARL6IP1, TRBV29-1, DDX17, RAB5B, H2AZ2, EP400, CAPZA1, ITM2B, SMN1, NUFIP2, RBM15, ERAP2, IDH2, CCNL1, UBR5, ATAD2, NME1-NME2, TBC1D14, RP11-572P18, BIRC5, OGDH, TFDP1, UBR4, LRRC58, NCAPD3,
SMC1A, SRSF2, DDX3X, CBL, RAC2, E2F4, NUP210, FASN, KIF22, PECAM1, CD46, ATP13A3, RPL23A, MARS1, EXOC7, RPL37, CD47, DDB1, ESYT2, ITM2A, XRN2, CUX1, CLIC1, RPS8, KHSRP,
AP1B1, RPL29, USP24, PTPRCAP, CD3E, CLSTN1, AC010970, ASPM, TMEM245, RPL19, PPIF, MSI2, KHDRBS1, TUFM, LCP1, PSMB2, FDFT1, XRCC6, DHX15, TBCD, IQGAP1, NKTR, NUCB1, RANGAP1, KLHL15,
SRSF11, POLR2B, TRAM1, WIPF1, PHGDH, RAC1, SPTAN1, ENO1, EIF1, FOXM1, CYB5R3, SLC38A2, TYMS, HNRNPH1, U2SURP, H2AX, DEF6, ERGIC1, UHMK1, ZZEF1, AKNA, ACTG1, PCBP2, DICER1, LASP1,
PUM2, PIEZO1, VPS13B, PUF60, GNB1, CDK6, PKMYT1, SELPLG, TUBB, TNPO1, SSRP1, ZC3HAV1, GRK3, PTPN7, DUS1L, LAPTM5, PARP1, SUN2, EIF3A, GCN1, DYNC1H1, UBE2C, ATP5F1A, U2AF2, NF1,
ANLN, SF3B2, EIF4A1, UNC13D, WDR6, TOP2B, CYFIP2, SMC4, BIRC6, MTPN, TMC8, TPM3, SIVA1, FAM91A1, TPI1, PPP6R1, ARHGAP4, ZWINT, ARHGDIA, FLNB, CDCA8, TKT, DDX5, SLC38A1, CABIN1,
HSP90AA1, SELENOI, ANXA6, PGAM1, TM9SF2, AC004057, PRKDC, MACROH2A1, SON, DCAF7, SNRNP200, WNK1, SUGP2, CNOT1, TRBC1, RBM26, MYO1G, ZMAT3, NUDT21, TCF3, SRSF10, KPNA2, TRIP12, RPS19, FAT1,
SCD, PTBP3, LNPEP, TXLNGY, RRM2, PPP2R1A, NUMA1, TRBV11-3, MAPK6, BUB1, SACS, SSR1, MYBL2, CDC25B, AGO2, DNMT1, HP1BP3, NHERF1, ANKFY1, INPP5D, LCK, TUBA1A, PLK1, TUBB4B, RP11-673C5,
NCKAP1L, EIF4H, PGK1, POM121, TCF7, STK4, TUBA1B, ARPP19, SLC1A5, JPT1, ANAPC5, RPL6, ACTR2, HDLBP, CPSF6, KNTC1, PKD1P1, KIF5B, DCP2, RPL18, BLTP2, FTL, TLE5, RPA1, RALGAPB,
CCAR2, ALDOA, ARHGEF6, PBRM1, AZIN1, RPL3, SUPT16H, TRRAP, UGGT1, ESYT1, ATP2A3, GSTP1, CUL3, TCP1, HJURP, FERMT3, H3-3A, PLCG1, DOCK2, WDR1, SREBF1, ADSL, CCT3, MBNL3, RAB1B,
HUWE1, DOCK8, MAT2A, KCNAB2, SRRM2, EEF1A1, ODC1, TUBA1C, SF1, AP2B1, INSIG1, DGKZ, USP34, ARF1, PSAP, TAP2, RPS5, GAPDH, CCNA2, PPP1CA, SMC5, SREBF2, TBC1D5, HNRNPH3, NNT,
NUCKS1, MBNL1, XRCC5, UBE3C, ARHGDIB, RP11-466H18, GPI, ATP11B, SPAG5, VCP, NBEAL2, POLE, PRR11, ANKRD52, TACC1, IPO7, HMGB2, POLR2E, YWHAZ, BOD1L1, AHCY, YWHAE, PRKCA, STMN1, ARHGAP19,
RAD21, CBX5, LMNB2, ATP5F1B, EFR3A, DYRK2, NCAPH, ATP2A2, RPS2P5, CPSF1, PKM, BUB3, PRRC2C, H3P6, MOB1A, KAT2A, BCLAF1, NONO, EIF4G2, CFL1, NUP205, FKBP1A, CELF2, TTC3, CALR,
SF3A1, SHMT2, EEF1G, MYO9B, ATP2B4, TRBC2, CKAP5, NPLOC4, MORF4L1, VIM, SMARCD1, SPTBN1, PTK2B, SFPQ, HNRNPUL1, MYD88, PRKCB, ITGA4, TRA2B, CHD4, HLA-A, MSN, LGALS3BP, EIF4G1, DIAPH1,
MYCBP2, EEF2, RBBP4, IREB2, CD164, EEF1D, ABI2, RPL4, RNF213, SF3B1, CANX, RPLP0, TRIM28, ARHGEF1, BAHCC1, TLN1, SPN, TMBIM6, UBC, MLLT6

Study: GSE56887
